ZnF4 Thymus Knockout GSE47496
Mus musculus, Enrichr library RNA-Seq Disease Gene and Drug Signatures from GEO

Study: GSE47496
Set type: genes differentially expressed between conditions of a GEO RNA-seq study
Resource: http://www.ncbi.nlm.nih.gov/geo/

Up-regulated or higher (497):
Slfn9, Parvg, Eng, Rps12l1, Aldh3a2, Ifi27, Rps21, Sp3, Cep350, mt-Nd2, Sema4a, Rps13, Cdc42ep4, Evl, Ipcef1, Oxct1, Nop58, Rpl26, Hcls1, Tial1, Mib1, Rpl4, Cct8, Helz2, Scd2,
Rps23, Eef1a1, Adar, mt-Cytb, Abcb9, Micall1, Uaca, Mbp, Abr, H1f0, Tagln2, Apoe, Mybbp1a, Rps24, Rpl7a, Cep250, Cenpf, Ass1, Wscd1, Zfp217, Ggta1, Mbtps1, Rpl22, Eprs1, Rpl35a,
Atp8a1, Trim25, Slc25a3, Pnisr, Il17rb, Mink1, Ccdc88a, G3bp1, Rps14, Eif4a1, Dnajc7, Spata6, Rpl3, Svil, Ints6l, Erap1, Ikzf2, Drc12, Eif2s2, Hspd1, Calr, Macf1, Trbv19, Rps2, Npm1,
Dgkg, Ptpn14, Tasor2, Map7, Dtx1, Tbrg1, Myh10, Gbp9, AI314180, Gimap4, Eeig1, Klf3, Mvb12b, Celf1, Pdia3, Mga, Atic, Rapgef6, Ipo7, Lrig1, Rps12-ps3, Birc6, Ctsb, Ccdc50, Arhgef2,
Trim30a, St3gal1, Herc1, Tspan2, mt-Nd5, Ndst1, Setx, Emp1, Huwe1, Eps15, Tmcc1, Itpr1, Chd7, Trim44, Itpr2, Rpl36a, Hspa5, Ly6e, Tpt1-ps3, Eif5b, Rps4x, Ssb, Aldh1l1, Tapbp, Atp2a2,
Cyfip1, Kmt2a, Hdgfl3, F2, Sh3bgrl, Rgs10, Ms4a4b, Rpl13, Actn1, Gm5641, Scart1, Gria2, Gzma, Adgre5, Uba7, Rbm39, Nptn, Ptgfrn, Rps25, Pan3, Cyth4, Mgst2, Plac8, Abcc5, Rpl31,
Luc7l2, Ldlrad3, Eif4g3, Dek, Eif3a, Rab11fip4, Sf3b3, Laptm4b, Rpl23a-ps3, Rasa3, Ypel2, mt-Co2, Mia2, Arsi, Hsdl1, Esyt2, Atp6v0a2, Atrx, Pabpc1, Dapk1, Usp24, Sec14l1, Ei24, H2-D1, Socs3,
Rdh10, Ppt1, Tspan31, Fth1, Nucleolin, Rps17, Cldn4, Tsc22d1, Pik3cd, Mdm4, Gm10275, Oas3, Arid2, Dennd2d, Rif1, Prrc2c, B2m, Cd3e, Tbc1d4, Smc3, Soat1, Pag1, Xlr4a, Rpl24, Arhgap21,
Myo6, Inpp4b, Xlr4b, Trpm7, Scn2b, Gm15501, Tnrc6a, Rps20, mt-Nd1, Tgtp1, Mmp14, Rps27a, Arf3, Upf2, Apobec3, Rps6-ps4, Egln3, Clip1, Hspa8, Rpl23, Notch1, H2-K1, Utp25, Slc5a9, Itgb1,
Tpt1, Abca1, Pcdhgc3, mt-Nd4, Rplp0, Nin, Adam12, Als2, Zfp704, Ctnna1, Lrp1, Eef1g, Trbv29, P2ry10, Gm15500, Qser1, Tcf25, Etv6, Syt14, Wdr11, Rps7-ps3, Madd, Tm6sf1, Canx, Igf1r,
Ncor1, Ikzf1, Ctdsp2, Gm7536, Rps6, Kbtbd11, Tgfbr2, Psip1, Cyfip2, Stat3, Pkn3, Kansl1l, Bmf, Tns3, Selenop, Agfg1, Gm525, Il6st, Tnip1, Cytip, Srrm2, Tnfrsf8, AW549877, Hspa9, Runx1,
Dst, Dpp4, Hectd1, Notch3, Mllt3, Dock1, Snx5, Ighm, Cd82, Tspan32, Myo10, Mdn1, Gvin4, Otud4, Ift80, Xlr4c, Rap1gds1, Tmcc3, Ddb1, Srek1, Tmem176a, Tsc22d3, Xpo1, Rps18, Atp1a1,
Mndal, Bclaf1, Nap1l1, Prdx1, Rps11, mt-Nd6, Igf2r, Lef1, Cnp, Itm2a, Shisa5, Zfp36l2, Galnt6, Zbed6, Dtx3l, Ctnnb1, mt-Nd4l, Ktn1, Hsd17b11, Sh3kbp1, Smc4, Gm9794, Slc7a11, Il2rb, Ldha,
Xiap, Usp9x, Irf9, Itga6, Ms4a6b, Dntt, Tmsb10, Akap9, Cd81, Ywhab, Scn5a, Psme2, Ablim1, Rps27, Nfat5, Pten, Ikbke, Syt13, Ctnnd1, Rpl5, Cct4, Nucb1, Ptprc, Rps8, Srgap2,
Stat1, Nfkb1, Nrp1, Pds5a, Mycbp2, Gm21092, Chdh, Arhgap1, Rpl10a, Rpl10a-ps1, Cd3d, Rps19, Eif3e, Cyld, Serinc3, Cntrl, Zbtb38, Nup153, Naca, Tmem176b, Ptpn6, Gm4204, mt-Co3, Rpl10, Slc43a1, Rps3,
Phgdh, Btf3, Acsl5, Sbf2, Rpl13a, Spata13, Galnt10, Foxp4, Rps28, Eif4b, Ldhd, Myzap, Irf4, Evc, Ikzf3, Cyp4f16, Fnbp4, Sertad4, Prkar2b, Lcp1, Rpl30, Anapc1, Itgb7, Tnks2, Rps3a1,
Setd7, Nipbl, Cd3g, Cd24a, Rpl32, Abce1, Tulp3, Gbp2, Eno1, mt-Atp6, Adcy7, Mbnl1, Adam19, Parp9, Nek7, Rnf213, Kmt2c, Hdlbp, Nlrc5, Zscan26, 6820431F20Rik, Tgtp2, GM20721, Gm10288, Irgm1,
Lgals3bp, Rbm25, Set, Rpl7, Stt3a, Rpl21, Prkch, Cd53, Smchd1, Pmaip1, Slc26a2, Zc3h11a, Ivns1abp, Rpl6, Sort1, Hivep1, Ythdc1, Cdk6, Sbno1, Rpl9, Rpl22l1, Top1, Rpl39, Zmym5, Rpl17,
Cmah, Ddb2, Prpf38b, Sltm, Nabp1, Cul3, Pcnx1, Ccr4, Itgb3, Chd2, Rpl15-ps3, Rack1, Ncoa7, Vim, Pnn, Rps23-ps1, Scn4b, mt-Co1, Phlda1, Ifi203, Ppp1r9b, Rpsa, Yme1l1, Wls, Slc38a9,
Cdon, Bod1l, Cd28, Hsp90b1, Eef1b2, Tpr, Rpl27a, Zbp1, Parp14, Slc28a2b, Stag2, Slmap, Mlec, Rps15a, Smg1, Rasgrp4, Hnrnpa3, Bltp1, Usp34, Ogt, Ifi47

Down-regulated or lower (496):
Whrn Rorc Tnrc6b Ccr9 Cdc42se2 Hnrnpm Coro1a Mark2 Trp53inp1 Gpsm3 Supt5 Ppia Myb Fam168b Ubald2 Nfatc3 Ubr4 Psap Cd27 Prep Cab39 Il4ra Uba52rt Ankrd11 Chd9
Kmt2d Cep97 Agtrap Rasal3 Nck2 Gapdh Rnf145 Cdk17 Jup Slc15a2 Arl6ip1 Tle5 Hmgn2 Slc38a2 Nyap1 Myo18a Dnmt1 Atl2 Pik3r1 Lims1 Ccm2 Midn Kidins220 Plec Gtf2ird1
Sash3 Grap2 Ptprf Atxn2l Rhoh Nebl Skic2 Cd6 Fam193b Tubb5 Ezh2 Ftl1 Ppp6r1 Traf4 Nherf1 Rbmx Flna Tubb2a Tcf12 Sptan1 Ifngr1 Nckap1l Rad21 Ano6 Map4
Hexim1 Rnf40 Tnfaip8 Themis St8sia1 Zbed4 Celf2 Sema4d Mafk Ncapd2 Tob2 Sipa1 Btg2 Prrt1 Hmga1 Plekhf2 Camk4 Mcm2 Csrnp1 Tcf7 Nxf1 Anapc5 Inpp5d Fam78a Pcnx3
Txnip Chst10 Spint2 Arid1a Tns1 Nr3c1 Srsf3 Mical1 Hs6st1 Ppp1r12c Nbeal2 Sf1 Klf6 Myo1g Trim11 Ints1 Numa1 Marcks Rapgef1 Irs2 Cdkn2d Lmnb1 Arid1b Fbxl12 Cmip
Lck Actr1a Gm42927 Pcna Lig4 Coro7 Dhx9 Stat5b Hnrnpab Actb Tuba1b Ptma Trbc2 Orai2 Lat Sh3bgrl3 Slc38a1 Gbp8 Ctbp1 Hnrnpf Acly H2-Q2 Kmt2b Hnrnpk Gnb2
Rmnd5a Saraf Ndrg3 Ldb1 Pstpip1 Il16 Mapk8ip3 Stk38 Fcho1 Ldhb Cd47 Bcl11b Zfp207 Klf7 Trim24 Slc44a2 Ube2i Hnrnpul1 Epc1 Hp1bp3 Adcy6 Rac2 Scrib Trpv2 Pkn1
Rptor Prkd2 Tnfaip3 Fermt3 Arid3b Ctcf Ube2s Dgka Ankrd6 Hcfc1 Selplg Pcif1 Acap1 Surf4 Usp7 Vav1 Trib2 H3f3b Ppp2r5c Ppp2ca H3f3a Trac Acin1 Grk6 Ubqln1
Eif4g2 Ppp1ca Prrc2a Mgat5 Kdm6b Fubp1 Dhrs3 Rara Itpkb H2az1 Lsp1 Akt1 Btg1 Hnrnpl Mad1l1 Klf13 Arhgdia Sin3b Tra2b Msn Itgal Mprip Cd8a Fkbp8 Baz2a
Ptbp1 Leng8 Kdm3b Gse1 Jakmip1 Gnai2 Dync1h1 Bag6 Ppp1r14b Hdac7 Wdr1 Tln1 Ets1 Entpd5 Eif4e3 Slc16a1 Slc43a2 Safb Cnot2 Trrap Ly6d H6pd Laptm5 Mbd2 Thy1
Ago2 Ccnd3 Dnai4 Rps9 Glcci1 Dgkz Cxcr4 Camkk1 Ilf3 Gramd1a Il17ra Rbbp4 Ptpra Agfg2 Edc3 Lbr Rasgrp1 Csrp1 Abi3 Arl5c Pnrc1 Noct Dok2 Tnk2 Fnbp1
Bcl2l1 Gsn Nrip1 Lrch4 E2f2 Dzip1 Ccdc88c Apbb1ip Atf4 Rcbtb2 Def6 Spen Rnf157 Diaph1 Phrf1 Edem1 Plxnd1 Rag1 Ubb Ankrd50 Nfkbia Tbc1d10c Lman2l Psd4 Dck
Aff1 Jpt1 Tcof1 Tubb2b Ppp1r16b Gimap6 Tcf3 Dock8 Raly Slc30a4 Hacl2 Uspl1 Mast3 Smarcc2 Hmgb2 Oaz1 Smarca4 Dusp5 Ptprcap Ephb6 Macroh2a1 S100a10 Lrp10 Grk2 Cux1
Senp1 Srcap Hnrnpa2b1 Epb41 Bcat2 Cdh24 F13a1 Pfn1 Eif1 Uhrf1 Srebf2 Cic Txn1 Gm45062 Ddx39a Rai1 Gbp4 Cdc37 Arhgdib Atp2a3 Arhgef1 Trpc4ap Dclk2 Arhgap45 Trim28
Neil1 Rsrp1 Calm3 Eif4a3 Impdh1 Stmn1 Prex1 Endou Arhgap4 Cd4 Slc38a6 Ubc Slc25a5 Fmnl1 Znrf1 Mcm7 Brd2 Pik3r5 Snx18 Prr14 Ramp1 Nopchap1 Ripor1 U2af2 Itk
Sbf1 Ptprs Hsp90ab1 Ctsd Ppm1h Ppp1r3b Ssbp2 Mef2d Polr2a Rexo1 Morf4l1 Ncaph2 Wasf2 Cnn3 Csnk1g2 Hmgb1 Arl4c Cbl Tdrd5 Actg1 Tsc22d4 Trbc1 Dock2 Cfap74 Tuba1a
Maz Plekhg2 Pou6f1 Chd4 Pdk1 Sp100 Map4k2 Cep85 Kif21b Arhgap30 Epsti1 Oga Eef2 Anp32e Ankrd13a Rrm2 Rab3gap1 Tmc8 Ccdc88b Tmsb4x Kremen1 Mknk2 Med13l Limd2 Iqgap1
Ip6k2 Ezr Aqp11 Rnf167 H2az2 Gmfg Dgkd Cfl1 Top2a Sox4 Smarcd2 Ep400 Elf1 Ehmt2 Mxd4 Cerk Dnm2 Rgs14 Cd247 Map1lc3b Slc6a19 Nsd3 Ddx17 Phf2 Gm13237
Nedd9 Anxa2 Ddx54 Colq Ptp4a3 Pcbp2 Crlf3 Itga4 Ubl5 Usp19 Cacna1e Fam107b Clk3 Srsf5 Satb1 Fau Pdcd4 Ddx39b Brd4 Nono Sla Lrrc42 Glul Ccng2 Carmil2
Vamp1 Myh9 Ctsl Nsg2 Cdkn1b Cd164 Mier1 Rcsd1 Myo9b Arpp21 Cd8b1 Hectd4 Rpl11 Csnk1e Mgat1 Gsk3a Skap1 Eaf1 Arap2 Clic1 Git2
